Organism: Homo sapiens
Source: Harmonizome dataset Tahoe Therapeutics Tahoe 100M Perturbation Atlas
Set type: drug perturbation
Association: gene-drug perturbation associations by differential expression of gene following drug perturbation
Measurement: gene expression by RNA-seq

Increased expression (100):
- AREG (amphiregulin)
- TMEM41B (transmembrane protein 41B)
- TXNRD1 (thioredoxin reductase 1)
- CUBN (cubilin)
- OXR1 (oxidation resistance 1)
- DKK1 (dickkopf Wnt signaling pathway inhibitor 1)
- KIF5B (kinesin family member 5B)
- MKI67 (marker of proliferation Ki-67)
- ITGBL1 (integrin subunit beta like 1)
- MTAP (methylthioadenosine phosphorylase)
- ZBTB20 (zinc finger and BTB domain containing 20)
- PGK1 (phosphoglycerate kinase 1)
- NCEH1 (neutral cholesterol ester hydrolase 1)
- THOC2 (THO complex subunit 2)
- RB1CC1 (RB1 inducible coiled-coil 1)
- CEP70 (centrosomal protein 70)
- RNF128 (ring finger protein 128)
- SLC38A2 (solute carrier family 38 member 2)
- SLC49A4 (solute carrier family 49 member 4)
- FTL (ferritin light chain)
- BRWD3 (bromodomain and WD repeat domain containing 3)
- BNIP3 (BCL2 interacting protein 3)
- ZFYVE16 (zinc finger FYVE-type containing 16)
- CCNL1 (cyclin L1)
- EGLN1 (egl-9 family hypoxia inducible factor 1)
- PTPRZ1 (protein tyrosine phosphatase receptor type Z1)
- PDE4B (phosphodiesterase 4B)
- PEX13 (peroxisomal biogenesis factor 13)
- ANKUB1 (ankyrin repeat and ubiquitin domain containing 1)
- KLC1 (kinesin light chain 1)
- TIPARP (TCDD inducible poly(ADP-ribose) polymerase)
- NKTR (natural killer cell triggering receptor)
- NIPSNAP2 (nipsnap homolog 2)
- ADAM17 (ADAM metallopeptidase domain 17)
- AXIN2 (axin 2)
- TMEM123 (transmembrane protein 123)
- AP3S1 (adaptor related protein complex 3 subunit sigma 1)
- PRKCI (protein kinase C iota)
- PSME4 (proteasome activator subunit 4)
- PEG10 (paternally expressed 10)
- NDC80 (NDC80 kinetochore complex component)
- EPS15 (epidermal growth factor receptor pathway substrate 15)
- GNAI1 (G protein subunit alpha i1)
- RAB6A (RAB6A, member RAS oncogene family)
- ARL5B (ARF like GTPase 5B)
- NACA (nascent polypeptide associated complex subunit alpha)
- GGNBP2 (gametogenetin binding protein 2)
- DLGAP5 (DLG associated protein 5)
- PFN1 (profilin 1)
- SRRM2 (serine/arginine repetitive matrix 2)
- EPRS1 (glutamyl-prolyl-tRNA synthetase 1)
- LPCAT3 (lysophosphatidylcholine acyltransferase 3)
- NDUFAF2 (NADH:ubiquinone oxidoreductase complex assembly factor 2)
- DNAJB14 (DnaJ heat shock protein family (Hsp40) member B14)
- SNCA (synuclein alpha)
- ICE1 (interactor of little elongation complex ELL subunit 1)
- VPS54 (VPS54 subunit of GARP complex)
- VCL (vinculin)
- ZBTB41 (zinc finger and BTB domain containing 41)
- AKAP9 (A-kinase anchoring protein 9)
- CCDC88A (coiled-coil and HOOK domain protein 88A)
- CITED2 (Cbp/p300 interacting transactivator with ED-rich tail 2)
- ERBB4 (erb-b2 receptor tyrosine kinase 4)
- PPP1R12B (protein phosphatase 1 regulatory subunit 12B)
- KLHL24 (kelch like family member 24)
- PALS1 (protein associated with LIN7 1, MAGUK p55 family member)
- DLGAP1 (DLG associated protein 1)
- POLR2A (RNA polymerase II subunit A)
- RPS6 (ribosomal protein S6)
- FBXL20 (F-box and leucine rich repeat protein 20)
- SP3 (Sp3 transcription factor)
- TMEM47 (transmembrane protein 47)
- CCNG1 (cyclin G1)
- LONRF1 (LON peptidase N-terminal domain and ring finger 1)
- CCN2 (cellular communication network factor 2)
- CRISPLD1 (cysteine rich secretory protein LCCL domain containing 1)
- ATN1 (atrophin 1)
- NFAT5 (nuclear factor of activated T cells 5)
- TBK1 (TANK binding kinase 1)
- BNIP3L (BCL2 interacting protein 3 like)
- SLC25A3 (solute carrier family 25 member 3)
- HACD3 (3-hydroxyacyl-CoA dehydratase 3)
- RNF13 (ring finger protein 13)
- KIF18B (kinesin family member 18B)
- CISD1 (CDGSH iron sulfur domain 1)
- AP1AR (adaptor related protein complex 1 associated regulatory protein)
- DCBLD2 (discoidin, CUB and LCCL domain containing 2)
- ANKRD12 (ankyrin repeat domain 12)
- ATP5F1B (ATP synthase F1 subunit beta)
- CALCOCO2 (calcium binding and coiled-coil domain 2)
- ETNK1 (ethanolamine kinase 1)
- PRR11 (proline rich 11)
- DDHD1 (DDHD domain containing 1)
- FBXO22 (F-box protein 22)
- RBL2 (RB transcriptional corepressor like 2)
- TMEM167A (transmembrane protein 167A)
- BAZ2A (bromodomain adjacent to zinc finger domain 2A)
- RIMKLB (ribosomal modification protein rimK like family member B)
- UBE3A (ubiquitin protein ligase E3A)
- ERLEC1 (endoplasmic reticulum lectin 1)

Decreased expression (100):
- HSP90AB1 (heat shock protein 90 alpha family class B member 1)
- NLGN1 (neuroligin 1)
- HSP90AA1 (heat shock protein 90 alpha family class A member 1)
- HSP90B1 (heat shock protein 90 beta family member 1)
- HMGA2 (high mobility group AT-hook 2)
- HNRNPA2B1 (heterogeneous nuclear ribonucleoprotein A2/B1)
- PCDH7 (protocadherin 7)
- VIM (vimentin)
- PCBP2 (poly(rC) binding protein 2)
- TMSB10 (thymosin beta 10)
- NAP1L1 (nucleosome assembly protein 1 like 1)
- AHNAK (AHNAK nucleoprotein)
- HSPA5 (heat shock protein family A (Hsp70) member 5)
- SLC2A3 (solute carrier family 2 member 3)
- RERE (arginine-glutamic acid dipeptide repeats)
- TRIO (trio Rho guanine nucleotide exchange factor)
- CANX (calnexin)
- PPP6R3 (protein phosphatase 6 regulatory subunit 3)
- ASPH (aspartate beta-hydroxylase)
- FXR1 (FMR1 autosomal homolog 1)
- NHSL1 (NHS like 1)
- PITPNC1 (phosphatidylinositol transfer protein cytoplasmic 1)
- ERO1A (endoplasmic reticulum oxidoreductase 1 alpha)
- RPS27A (ribosomal protein S27a)
- YAP1 (Yes1 associated transcriptional regulator)
- UBC (ubiquitin C)
- CELF2 (CUGBP Elav-like family member 2)
- NPM1 (nucleophosmin 1)
- ADIPOR2 (adiponectin receptor 2)
- IMMP2L (inner mitochondrial membrane peptidase subunit 2)
- ROBO2 (roundabout guidance receptor 2)
- LRPPRC (leucine rich pentatricopeptide repeat containing)
- ZFAND3 (zinc finger AN1-type containing 3)
- PDE4D (phosphodiesterase 4D)
- TBL1XR1 (TBL1X/Y related 1)
- EHBP1 (EH domain binding protein 1)
- RIMS2 (regulating synaptic membrane exocytosis 2)
- CALR (calreticulin)
- SCD (stearoyl-CoA desaturase)
- ERC1 (ELKS/RAB6-interacting/CAST family member 1)
- CMIP (c-Maf inducing protein)
- MACF1 (microtubule actin crosslinking factor 1)
- HSPD1 (heat shock protein family D (Hsp60) member 1)
- EIF4A2 (eukaryotic translation initiation factor 4A2)
- ZSWIM6 (zinc finger SWIM-type containing 6)
- SEMA3C (semaphorin 3C)
- BIRC3 (baculoviral IAP repeat containing 3)
- SMURF2 (SMAD specific E3 ubiquitin protein ligase 2)
- INTS6 (integrator complex subunit 6)
- RBM39 (RNA binding motif protein 39)
- AGAP1 (ArfGAP with GTPase domain, ankyrin repeat and PH domain 1)
- RPL23 (ribosomal protein L23)
- RRM2 (ribonucleotide reductase regulatory subunit M2)
- HNRNPU (heterogeneous nuclear ribonucleoprotein U)
- ACTG1 (actin gamma 1)
- ZNF638 (zinc finger protein 638)
- PTMA (prothymosin alpha)
- SPDYA (speedy/RINGO cell cycle regulator family member A)
- HERC4 (HECT and RLD domain containing E3 ubiquitin protein ligase 4)
- TAS2R14 (taste 2 receptor member 14)
- SLC7A11 (solute carrier family 7 member 11)
- SMC4 (structural maintenance of chromosomes 4)
- FNDC3B (fibronectin type III domain containing 3B)
- FUS (FUS DNA/RNA binding protein)
- PTGES3 (prostaglandin E synthase 3)
- RASAL2 (RAS protein activator like 2)
- SERPINB2 (serpin family B member 2)
- EIF4A1 (eukaryotic translation initiation factor 4A1)
- PDIA6 (protein disulfide isomerase family A member 6)
- CSNK1A1 (casein kinase 1 alpha 1)
- DDX5 (DEAD-box helicase 5)
- DYNC1H1 (dynein cytoplasmic 1 heavy chain 1)
- MED13L (mediator complex subunit 13L)
- CHD4 (chromodomain helicase DNA binding protein 4)
- BIRC6 (baculoviral IAP repeat containing 6)
- LRRC23 (leucine rich repeat containing 23)
- EIF4G3 (eukaryotic translation initiation factor 4 gamma 3)
- SRGAP1 (SLIT-ROBO Rho GTPase activating protein 1)
- LRRTM4 (leucine rich repeat transmembrane neuronal 4)
- PRIM2 (DNA primase subunit 2)
- CRIM1 (cysteine rich transmembrane BMP regulator 1)
- CTNNA1 (catenin alpha 1)
- LPP (LIM domain containing preferred translocation partner in lipoma)
- ENO1 (enolase 1)
- DENND5A (DENN domain containing 5A)
- USP34 (ubiquitin specific peptidase 34)
- DOCK1 (dedicator of cytokinesis 1)
- SLC38A1 (solute carrier family 38 member 1)
- HNRNPA1 (heterogeneous nuclear ribonucleoprotein A1)
- NSD2 (nuclear receptor binding SET domain protein 2)
- HSPA9 (heat shock protein family A (Hsp70) member 9)
- MARCHF6 (membrane associated ring-CH-type finger 6)
- CUX1 (cut like homeobox 1)
- L3MBTL4 (L3MBTL histone methyl-lysine binding protein 4)
- DNAJC5 (DnaJ heat shock protein family (Hsp40) member C5)
- ASXL1 (ASXL transcriptional regulator 1)
- TPM3 (tropomyosin 3)
- SFPQ (splicing factor proline and glutamine rich)
- BABAM2 (BRISC and BRCA1 A complex member 2)
- UBE2E2 (ubiquitin conjugating enzyme E2 E2)

Gene set: Omeprazole (sodium)_A-427
Omeprazole (sodium) perturbation in A-427 cell line (Tahoe Therapeutics)
